Gene set: CPC007 HT29 24H-BRD-K27630941-10.0
Species: Homo sapiens
Database: Enrichr library LINCS L1000 Chem Pert
Set type: genes differentially expressed after treatment with a drug or compound
Resource: https://clue.io/

Up-regulated or higher (31):
- ALDH18A1 (aldehyde dehydrogenase 18 family member A1)
- ANXA7 (annexin A7)
- ARFGAP1 (ARF GTPase activating protein 1)
- ASPH (aspartate beta-hydroxylase)
- BAX (BCL2 associated X, apoptosis regulator)
- BNC2 (basonuclin zinc finger protein 2)
- CA12 (carbonic anhydrase 12)
- CAST (calpastatin)
- CCHCR1 (coiled-coil alpha-helical rod protein 1)
- CDC14B (cell division cycle 14B)
- CDC40 (cell division cycle 40)
- CLDN7 (claudin 7)
- DPY19L2P2 (DPY19L2 pseudogene 2)
- ENPP1 (ectonucleotide pyrophosphatase/phosphodiesterase 1)
- ERLIN1 (ER lipid raft associated 1)
- GP2 (glycoprotein 2)
- ITCH (itchy E3 ubiquitin protein ligase)
- KAZALD1 (Kazal type serine peptidase inhibitor domain 1)
- KBTBD11 (kelch repeat and BTB domain containing 11)
- KIAA0753 (KIAA0753)
- KTN1 (kinectin 1)
- MAP2K7 (mitogen-activated protein kinase kinase 7)
- NALF2 (NALCN channel auxiliary factor 2)
- NAXD (NAD(P)HX dehydratase)
- OR10J1 (olfactory receptor family 10 subfamily J member 1)
- PLXNA1 (plexin A1)
- POP7 (POP7 ribonuclease P/MRP subunit)
- PPARG (peroxisome proliferator activated receptor gamma)
- PTK2B (protein tyrosine kinase 2 beta)
- SMC1A (structural maintenance of chromosomes 1A)
- VIPAS39 (VPS33B interacting protein, apical-basolateral polarity regulator, spe-39 homolog)

Down-regulated or lower (44):
NR2F6 RADX NPBWR2 ARHGAP33 HAX1 CLBA1 RNMT ACBD3 IFNA14 KHDRBS3 PRY HBB CNOT8 ITGB3 CNOT3 EPS8 RARB GATA2 FASTKD5 CCDC59 ALDH3B1 CA4 PMPCA IFI44L HDAC6
CLEC7A ISL1 EPB41L1 CHD8 PNLIPRP2 KRT8P12 APLNR KAT7 CYP2A7P1 IFT81 PDE4DIP PMP22 C11orf58 IGFALS EIF5A ST3GAL6 ERG28 NPR2 ANGPT2
